Organism: Homo sapiens
Source: CM4AI KOLF21J CRISPRi Gene Perturbation Atlas, Harmonizome

Up-regulated genes (271):
ABCA6, ABHD12B, ACSF3, ACTL10, ADAMTSL2, ADGRE1, ADGRF4, ADRA1A, AGBL4, ALAS2, ALOX12B, AMBP, AMIGO3, ANKRD2, ANKRD31, ANKRD62, APBB1, APOBEC1, APOBEC3H, APOE, APOL4, ARSH, ASB15, ATP6V0B, ATP6V1G1,
BATF, BCO1, BNIP5, C14orf119, C16orf54, C1QTNF9B, C3orf70, C6orf58, CABCOCO1, CACNA2D1, CBLIF, CBLN3, CCDC166, CCDC42, CCL27, CCNB3, CCT2, CD160, CFAP61, CFAP99, CFHR1, CHST13, CIMAP1C, CLCA1, CLCF1,
CLEC20A, CLIC5, CPA5, CPB2, CPHXL2, CRH, CRYBA1, CTAG2, CTAGE4, CTXND1, DAND5, DDX39B, DDX55, DECR2, DLX2, DNAJC22, DNASE1L2, DNLZ, DNTT, DOK7, DPRX, DYTN, ECEL1, EFS, ELP5,
EMID1, ENPP7, EXOC3L1, F13B, FAIM2, FAM151A, FAM162B, FANCM, FBXO6, FGF18, FKBP1A, FKBP1C, FXYD7, FYB1, GAPDHS, GBP2, GBP4, GBP6, GCNT4, GCSH, GGTA1, GLRX5, GLUD2, GMCL2, GOLGA6A,
GOLGA8H, GOLGA8J, GOLGA8N, GORASP2, GOSR2, GPR31, GPR50, GPR62, GYG2, GZMM, HBA1, HBA2, HCRTR2, HHIPL2, HLA-C, HSD11B1, HTR1B, IL33, INHBA, INSYN1, IRF5, IRGQ, IRX4, ITM2B, KASH5,
KCNE1, KCNK15, KCNMB1, LGSN, LHX5, LIN9, LOC124903372, LOC124906010, LRRC3B, LRRC63, LRRC70, LRRTM2, LSM2, LY6G6C, LYNX1, MAEL, MAGEC3, MAGOH, MCM10, MDFIC2, MPC2, MS4A4E, MSMB, MT1A, MTERF2,
MUCL3, MYH1, MYL9, MYO1G, NADK2, NEUROD2, NHLRC4, NLRP6, NOG, NPIPB13, NPY, NT5DC4, ODC1, OR10G3, OR2A1, OR2A12, OR2L2, OXER1, P2RX1, PCDHA2, PCOLCE, PEX3, PGAM5, PIGH, PLCXD3,
PLXNA4, PNOC, PNPLA1, POLD2, POU3F2, PPP1R1A, PPP4C, PPT1, PRDX1, PRDX4, PRKAA1, PSD2, PSMA1, PSMA2, PTGIR, PTGS2, PYY, RAD18, RBM24, RBM8A, RBP4, RGCC, RGL4, RGPD4, RGS8,
RNF17, RNF222, RPL18, RPS3A, RPTOR, RTBDN, S100A5, S100Z, SACK1B, SCGB1A1, SCNN1D, SIM2, SIRPA, SLC12A9, SLC23A2, SLC23A3, SLC26A1, SLC26A4, SLC35D3, SLC35G5, SLC45A1, SLC4A1, SLC9A4, SP8, SPATA3,
SPATA31G1, SPATA45, SPDEF, SPMIP10, SRI, SRP19, SRPX2, STAP1, STK32C, STXBP5, SYCP3, TAF9B, TCP11, TDRD1, TEAD2, TEKT2, TEX35, TIGD4, TLCD4, TLR1, TMEM123, TMEM255A, TNFSF13, TPPP3, TPRX1,
TPT1, TREH, TRIM31, TUBB3, TXNDC15, UBE2D4, UQCRHL, USP4, VAX2, VMA12, VWC2L, WFDC6, WHRN, WIPI2, WNT11, ZNF285, ZNF436, ZNF616, ZNF783, ZNF8, ZPBP

Silenced gene: HNRNPDL
